BA-69-TQ80_10uM
Homo sapiens, Harmonizome dataset NIBR DRUG-seq U2OS MoA Box Gene Expression Profiles

Dose=10uM, Aeg-3482, Apoptosis Inhibitors;Heat Shock Protein 70 (hsp70) Inducers;Stress-Activated Protein (SAP/Jun) Kinase Inhibitors targeting HSPA1A (Novartis, 698112)

Link: https://pubchem.ncbi.nlm.nih.gov/compound/698112
Set type: drug perturbation
Association: gene-drug perturbation associations by differential expression of gene following drug perturbation
Measurement: gene expression by RNA-seq

Increased expression (88):
RPS18, FTL, PPDPF, SNRPB, ADRM1, SQSTM1, RHOG, HMGA1, RPS5, FDXR, TMEM109, GAPDH, RPL18, SLC3A2, BLVRB, EIF4EBP1, AKR1C2, UBL4A, LSM7, NDRG1, PRDX1, SLC52A2, CDPF1, RPL28, AIFM2,
EIF5AL1, REXO2, TRIM16, PAXX, YDJC, MFSD2B, EHBP1L1, HSPA1A, PGP, TUFM, SNX8, PYCR1, EIF3C, OAZ1, FTH1, PFN1, RPL31, RPL18A, BOP1, SSNA1, AP2S1, OSGIN1, MZT2A, TRAP1, SPHK1,
TXNRD1, DDIT4, TIMM44, MAPK12, TMEM222, TMEM141, LTBR, EIF3G, C19orf25, TMEM9, PACSIN3, UPP1, NDUFA3, HMOX1, LOC112694756, TK1, MRPL13, RPLP2, DUS3L, SHMT2, BEST1, PHB2, CD151, SELENOW, SLX1B,
P4HB, CCT7, C1QL1, FHOD1, C12orf57, NAA10, ACTN4, BRD2, MDK, DTYMK, TRMT2A, TIMP1, TKT

Decreased expression (158):
MAGED1, TPM1, DHRS2, CNN3, CALM2, ANXA2, NDUFAF8, KRT75, TMSB4X, CRYAB, CPA4, RPL23, RAN, DYNLL1, CMTM3, BEX2, SRSF9, FSTL1, SPARC, LRRC37B, COPS4, MT1E, RPS27A, ATP5PO, NAPG,
DCTN6, PPP2CB, RAB6A, RAB32, SND1, EIF4G2, MAP3K7CL, RPL7, PTRHD1, RASGRF1, SFT2D1, LCTL, CTR9, EIF1, DHX15, RHOBTB3, RPS8, PCLO, RHOQ, TYMS, SMIM29, HSBP1, RPS20, CXCL14, HNRNPDL,
PDLIM1, S100A10, LAMTOR5, PRR5L, RPS3A, BUB1B, WASHC5, LRRN1, CLTC, SARAF, NREP, SAMD4A, COX7C, FHL2, TMPRSS4, GP6, GHITM, YWHAQ, GABARAP, UBE2E3, SHOC1, PSMG2, STMN1, GGH, ATP5PB,
MN1, DCBLD2, MTPN, RCOR3, LOXL1, FRMD5, SLC22A5, EEF1A1, PANK3, ACAA2, ZMIZ1, SIRAL1, DBI, EXOSC3, ATP5F1B, JADE3, STRN, SEPTIN6, DCHS2, TUBA1A, ATP5F1C, GLRX, FBXL15, FDFT1, P4HA2,
TSLIG3A, MRFAP1, RHEB, PCLAF, VIM, LYPD1, PGK1, TMEM98, NEK2, SRI, VMP1, CCNB1, RXYLT1, WNT6, IGFBP5, DDX5, KSR1, DUT, RBM3, BNIP2, CCT2, SCD, ATPAF2, KCTD3, LEPROTL1,
PRKCE, JUP, CDV3, RPL9, RPS23, TMEM248, RIC1, PSMB1, NUDT4, TMEM203, PXYLP1, NDUFB6, SEC61A2, NDN, RRAGA, NEK7, LDHB, STYX, MAGEA1, CENPW, NICN1, KRTAP2-3, NNMT, ENAH, FUCA1,
CCT4, PPRC1, CNIH1, LAPTM4B, KDELR2, CKAP2, CD9, PHF20
